AA-57-FZ47_0.1uM
Homo sapiens, Harmonizome dataset NIBR DRUG-seq U2OS MoA Box Gene Expression Profiles

Dose=0.1uM, (4-(Cyclopentylamino)-2-(methylthio)pyrimidin-5-yl)methanol, CDK Inhibitors targeting CCND2, CCND3 (Novartis, 10752510)

Link: https://pubchem.ncbi.nlm.nih.gov/compound/10752510
Set type: drug perturbation
Association: gene-drug perturbation associations by differential expression of gene following drug perturbation
Measurement: gene expression by RNA-seq

Increased expression (17):
- OST4 (oligosaccharyltransferase complex subunit 4, non-catalytic)
- RPLP1 (ribosomal protein lateral stalk subunit P1)
- RPS21 (ribosomal protein S21)
- TMSB10 (thymosin beta 10)
- UQCRQ (ubiquinol-cytochrome c reductase complex III subunit VII)
- RPLP2 (ribosomal protein lateral stalk subunit P2)
- RPL38 (ribosomal protein L38)
- RPL41 (ribosomal protein L41)
- TMEM258 (transmembrane protein 258)
- POLR2L (RNA polymerase II, I and III subunit L)
- RPL27 (ribosomal protein L27)
- RPL35A (ribosomal protein L35a)
- UBA52 (ubiquitin A-52 residue ribosomal protein fusion product 1)
- SEMA4A (semaphorin 4A)
- RPL39 (ribosomal protein L39)
- ROMO1 (reactive oxygen species modulator 1)
- UQCR10 (ubiquinol-cytochrome c reductase, complex III subunit X)

Decreased expression (16):
- NFKBIA (NFKB inhibitor alpha)
- RBPJ (recombination signal binding protein for immunoglobulin kappa J region)
- STYXL1 (serine/threonine/tyrosine interacting like 1)
- RPL11 (ribosomal protein L11)
- SF3B6 (splicing factor 3b subunit 6)
- TOR1B (torsin family 1 member B)
- RXYLT1 (ribitol xylosyltransferase 1)
- LRRC37B (leucine rich repeat containing 37B)
- FRMD5 (FERM domain containing 5)
- BRD1 (bromodomain containing 1)
- PPDPF (pancreatic progenitor cell differentiation and proliferation factor)
- HHATL (hedgehog acyltransferase like)
- PMEPA1 (prostate transmembrane protein, androgen induced 1)
- MYL6 (myosin light chain 6)
- GFM2 (GTP dependent ribosome recycling factor mitochondrial GFM2)
- ZMPSTE24 (zinc metallopeptidase STE24)
